# CPC014 A549 6H-ct-incb-10.0

Organism: Homo sapiens
Source: Enrichr library LINCS L1000 Chem Pert
Set type: genes differentially expressed after treatment with a drug or compound
Resource: https://clue.io/

Up-regulated or higher (32):
PWP1 ST8SIA2 CNOT6 ADGRE5 KBTBD11 IL16 TANC2 SPDL1 KCNK1 ARID5B NOS3 EAF2 ADH5 ZNF780B RAD50 PPIC PIGF BHLHE40 DIPK1A HLA-DRB4 POLD4 VIPAS39 TMEM97 TALDO1 BAP1
PGM1 ART1 RTN3 AFF1 ARHGAP33 BCL10 CRIPT

Down-regulated or lower (20):
SKP1 AJAP1 DKC1 IGF2R CAPZB ADM RACK1 HDAC2 GNAS EIF3M DAG1 ACADL ATP6V1D IL1B GRN CHD8 GOSR2 SLC25A46 DPYD HAUS7
